Organism: Homo sapiens
Source: Harmonizome dataset LINCS L1000 CMAP Chemical Perturbation Consensus Signatures
Set type: small molecule perturbation
Association: gene-small molecule associations by differential expression of gene following small molecule perturbation
Measurement: gene expression by L1000 assay

Increased expression (214):
CDO1 TTR EPYC SEM1 HP SERPINC1 SOCS2 FBLN5 SLC38A4 FAT4 CPN2 ALAS1 SERPING1 CPB2 APCS KNG1 ADH1B APOA2 COL5A1 PPP1R16B ARG1 MMP2 F12 PCK1 APOC3
CDH11 ORM1 GPR153 UGT2B4 PLG SAR1A NR1I2 SERPIND1 F9 CYP3A4 ITGAV CLEC1B BHMT2 SPTAN1 FAM110B RGS14 AMBP FABP1 LUM STK10 CFHR2 TNFAIP6 MBL2 DCN TARDBP
GFOD1 GLYAT ITSN1 ELAC2 SMPD1 MAT1A PTPRD HAO1 PLPPR4 TUBB2B CYP2C9 F2RL1 OGDHL FNBP1 C2 C6 LTA SULT2A1 TDO2 HNRNPA3 SH3PXD2A PDGFRA AHSG PTGDS MASP2
CHI3L1 ALB FGL1 HSD11B1 COL16A1 TMEM176A NHLH2 MAP4K1 VTN ZNF24 SLC17A9 CEACAM21 RNF44 AQP1 SLC10A1 COL5A2 AFM APOA1 EIF4G3 BAAT HYAL1 AGT SERPINA10 ANGPTL3 F2
MFAP4 PAH KIAA0232 C9 ETNK2 TENM3 DACT1 FBLN2 C8A F13B FABP4 HPR COL6A1 HSD17B6 P3H1 CCN4 PRRC1 SLC2A2 RNF4 NRG1 CCDC69 ACAP1 SYNE1 TMEM176B APOB
C8B PCF11 PRG4 IL32 ADH1A PER3 TEK ATP8A1 ITIH3 REEP1 TSC1 GRK6 AOC1 FLRT2 AOX1 SPARC CFHR5 ITIH1 KHDRBS3 CENPE HPD NR2C1 C4BPA ABCB11 UPB1
CRP CXCL6 IL33R CD248 APOH EVI5 AMACR H2BC5 TSLIG3A SOWAHC ARID3B F2R AGXT NCAPG RGS3 CFI DPYSL3 PTPRG PPFIA1 DDR2 YTHDF3 GPC4 CYP4A11 KIF21B SLC35D1
HOXD3 GUCY1B1 LHFPL6 TUBA1C PCOLCE THY1 CBLB TOB2 ACTN3 RUNX1T1 CCNA1 TNKS AADAC F10 EHHADH IGF1 STMN2 ZCCHC24 PTGIS ATP10B PRSS8 RAI2 KLF13 SPON1 EML1
DEFB1 GSTA4 ACAA2 ITGA4 MACO1 BCL2 CRHBP DIAPH1 ARID5A HOXA5 RAD17 SPIN1 CYP2C8 FAF2

Decreased expression (168):
PYCR1, RBM47, CD1B, MGST2, CCNO, HLA-DMA, HLA-DRB6, RHPN1-AS1, PHKA1, KIAA0753, CD1E, CFAP44, RAB25, DIO2, SFMBT1, KYNU, GSTT2, COMT, SLCO1C1, AP3S2, IGFBP3, PDAP1, FAM86C1P, GRAMD1B, HLCS,
HEMK2, STX4, TMEM134, CTLA4, SORCS3, MPHOSPH6, MECR, HLA-DMB, DNMT1, SLC16A6, AQP3, MLYCD, MKS1, PCDHB1, BDNF, ADAT1, IRF5, CD1A, DNAI7, ZNF253, HLA-DPA1, VPS50, PAFAH2, ATP6V1F, KCNJ6,
CYB561D2, TRPM8, RPGRIP1L, ASTN1, PTPRF, FAM114A1, LIMCH1, CBY1, RAD23B, FABP7, PLA2G5, NETO2, KPNA1, ATP8B4, ZNF180, LRRC23, RNFT2, LDOC1, BAIAP3, DUS4L, INSL4, TPD52L1, KRT32, TRADD, BTRC,
DNAAF1, MED31, KLHL12, LGSN, OGFRL1, VGLL1, ZNF134, ACTR3B, MBTPS2, KRT8, OAZ3, PLP2, CSF2RA, CHCHD2, RGS10, CD86, KRT19, GLIPR1, PIERCE1, KRT7, GLB1L2, ORMDL2, SLC20A2, HLA-DRA, YY1,
PEX11A, CPVL, STK16, TMEM231, CA9, IFT56, SEPTIN9, CLXN, TSHR, ZNF227, LSM4, AP1M2, TTC12, PICALM, ACSM3, NDRG2, CYREN, RAB30, CD59, MYBPC1, ZNF239, TOR3A, UCP1, CLDN7, RTL8A,
FUT9, MFSD6, MAGEA10, THNSL1, YIPF2, CDK20, CASQ1, MCPH1, EXT1, DHRS2, KNOP1, DNPH1, SLC4A4, FPR3, CADM3-AS1, FAM90A1, TAF9B, UBE2I, EYA2, COPS6, ST8SIA4, MMACHC, GCNT3, HPCAL1, PPCS,
UTRN, HSPB1, GPR37, PTPRJ, ATG7, ZFP2, QSER1, SNF8, TUBBP5, LYZ, NOP10, EFNA4, PACSIN3, IFNB1, GABPA, S100A11, POMZP3, NUP62CL

Set: BRD-K87000197
